Tetramethyl-Haematoxylone
Homo sapiens, Enrichr library LINCS L1000 Chem Pert Consensus Sigs

Set type: genes differentially expressed after treatment with a drug or compound
Resource: https://maayanlab.cloud/sigcom-lincs/#/Download

Up-regulated or higher (250):
A2M, ABCA8, ABCC5, ACAD8, ACSL5, ACTA2, ADAM19, ADAMDEC1, ADD3, ADH1B, ADORA2B, AGR2, AHCYL2, AKAP1, AKAP12, AKR1B1, AKR1B10, ALOX5AP, ANOS1, ANP32A, APBA2, APLP2, AQP8, AREG, ARHGAP32,
ARMCX2, ASPH, ATP10B, AURKB, AZU1, BST2, BTG2, BUB1, C3, CA12, CA2, CA4, CAMK2N1, CANT1, CAPRIN2, CARS2, CD36, CDC20, CDC25B, CDH1, CEACAM1, CEACAM5, CEACAM6, CEACAM7, CEP68,
CFTR, CHGB, CILP, CLC, CLCA4, CLEC2B, CLTB, COBL, COL4A5, COL4A6, CRK, CUL4A, CXCL12, CXCL14, CXCL8, DCAF10, DDX3Y, DDX60, DEFA4, DHRS11, DHRS9, DIPK1A, DLGAP5, DMD, DNMBP,
DPY19L1, EDN3, EFEMP1, EHBP1, EIF1AY, ELP1, ENGASE, EPB41L4B, EREG, ETHE1, F2R, FABP1, FABP4, FABP5, FAM50A, FBLN1, FCGBP, FERMT1, FEZ2, FGF1, FHOD3, FNBP1L, FOCAD, GABBR1, GALC,
GALNT10, GALNT12, GALNT6, GALNT7, GCNT3, GLT8D2, GOLGA8A, GOLM1, GPA33, GPATCH8, GPD1L, GPRASP1, GPRC5A, GPX2, HBB, HCLS1, HERC6, HMGB3, HNRNPM, HOPX, HOXB6, HPGD, HSD11B2, ID1, ID3,
IFI16, IFI44, IFI44L, IFIT1, IGSF3, ISG15, ITGA6, JCHAIN, KDM5D, KIF11, KRT20, KRT81, LAMA2, LEFTY1, LPAR1, LY75, MAN1C1, MAP2K6, MAPK13, MARCKS, MDFIC, MKI67, MRPS2, MS4A12, MSH2,
MT1E, MT1F, MT1G, MT1H, MT1HL1, MT1X, MT2A, MTCL1, MX1, MXRA5, MYOF, NAV2, NCAM1, NEDD4L, NEK9, NETO2, NHERF1, NR2F1, NR3C2, NSF, NTRK2, OAS1, OLFM4, PAFAH1B1, PARM1,
PBX1, PCYOX1L, PDGFD, PDGFRA, PEG10, PFKM, PIP4K2C, PLAT, PLCB4, PLCG1, PLEKHJ1, PMP2, PNMA8A, PON2, POSTN, PRG2, PRTN3, PTCH1, PTGER4, PTN, PVALB, QDPR, R3HDM1, RABAC1, RAC2,
REC8, RECK, RHOBTB3, RPS4Y1, RPS6KA1, RUFY3, S100A8, SCNN1A, SDC1, SEL1L3, SELENBP1, SEMA3A, SEMA3C, SETBP1, SFRP1, SLC16A1, SLC26A3, SLC2A10, SLC38A10, SLC4A4, SPATA20, SPINK1, SPRED2, SRGN, SRI,
SRPX, STMN2, SVEP1, TARBP1, TCIM, TFCP2, TFCP2L1, TFF3, TIMP3, TLE4, TNFRSF17, TNS3, TP53I3, TPD52, TPM2, TSPAN5, TUBB3, UBE2G2, UBP1, VDR, WDR7, XK, ZG16, ZMYM3, ZNF589

Down-regulated or lower (242):
ENPEP ACKR3 NKX2-2 BCAT1 ODR4 COL11A1 CDC45 ADAMTS1 KLK6 STK16 TSC22D3 ATP2B1 PPP1R1A MAGEA12 SLCO4A1 OSR2 MMADHC TNFRSF11B HSPB7 RSL24D1 SNAP23 ALOX5 SUV39H1 MCUB SLC7A5
ATF3 HSPA6 TEAD3 SSBP2 F5 CCNA1 ARPP19 POMP DNAJB9 RABGGTB GCH1 CDR2L TSPYL5 NEU1 MKNK1 TNFRSF12A CRIP2 RPA3 HSD17B7 UFM1 COBLL1 CCNG1 DLX2 DES HMGCR
ACSL1 RHOB AKR1C2 AQP3 SLPI MMP1 CARHSP1 TYMS TRIB3 STK26 BAG2 GLS SC5D FKBP14 COXFA4L2 STEAP1 TGIF1 PNKP HAUS2 PCNA FADS2 ASS1 CFB NFE2L2 DDIT4
TRIB2 HERPUD1 CLGN AHSG PGC GREB1 IDI1 VDAC1 QPRT LYZ SERINC5 NKX3-1 PPIC FOS SARAF CYP51A1 SOCS1 MICB KLHL24 ARPC3 PAIP1 ACAT2 WASHC4 KLK2 KLK5
CTNNAL1 FRMD4B XPOT PLXND1 AKR1C1 CNIH1 S100A7 S100P VLDLR FADS1 DNTT CYP1B1 SLC38A2 AHR NFAT5 ITGAV ADGRG6 HSPH1 HAPLN1 RRAGD PELI1 SPRR2B DHCR7 OSBPL8 SCYL3
TES MCAM APOA2 KLF2 SCD TNFAIP6 GUCY1A1 RBP4 PELO CLU PXDC1 CALHM2 UBB PRKCH EIF2S3 SAT1 APOA1 GOLT1B FDPS PALMD TNFRSF21 COCH CDKN2C CSTB JUND
MXRA7 APBB2 GLUL CNPY3 HMGCS1 SPON1 VEGFA PDCD10 TWF1 RDH11 VCAM1 CHAC1 MLF1 CDKN1A CCN5 ATF4 E2F2 ADIRF CCL18 GRB7 RAMP1 LY86 NR1H2 HSPB8 TPPP3
MSLN MYL12B MMP3 GULP1 KLK3 ALOX15B UFD1 DDIT3 WT1 CHI3L2 ABLIM1 IGLL1 DLK1 ALDH1A2 NEK7 CHORDC1 CLIC3 MSMO1 FILIP1L PERP RAB7A TIMM9 NUPR1 SIAH2 GATA6
INSIG1 CYP1A1 ENPP1 CLIC1 SUCO NUTF2 CCDC59 ARPC2 ITM2B CALML5 TXNIP HOXC6 TVP23B COMP SAMD4A SAR1B ACP5 MAFB HMOX1 IFRD2 MAMLD1 SDC2 GADD45A HSPA2 GAB2
TBL1X SERPINA1 GPR88 SQLE EMX2 COMT FGF13 CD55 MAGEA6 PLOD2 MAGEA4 PTGER3 MAGEA3 PLAAT3 ABHD4 PSPH ME1
